Organism: Homo sapiens
Source: Harmonizome dataset GEO Signatures of Differentially Expressed Genes for Viral Infections
Set type: virus perturbation
Association: gene-virus associations by differential expression of gene following viral infection
Measurement: gene expression by microarray

Increased expression (300):
CFL1, CCNYL2, EMX1, SYCN, HPCAL4, SNX22, ZNF683, CECR3, SPATS1, GNGT1, PEX1, A4GALT, SPATA8, KRTAP4-2, SELENOK, HTRA3, BAIAP3, MRPL47, ESD, NIBAN2, A1CF, FMO9P, MS4A6E, MAP3K8, ARL11,
OR10W1, KLK10, STOML2, TRPM8, RBBP4, HTR3B, DDX55, OC90, RNF32, IGFL2, PROKR2, IL27, VGLL1, MYCT1, UCN, LOC219690, OPN1SW, TPRXL, GLT1D1, VN1R1, DDB1, ARF4, RHOG, EIF3I, PTMA,
CYP51A1, LOC285593, C1orf159, FKBPL, CAPN13, KCNC4, MIR9-1HG, NDUFA8, FOXR1, HEATR3, PSMA4, CCR8, PDE8B, APEX1, PIWIL4, TFCP2L1, ATP1B4, TAS2R60, DMRTC2, PML, HSD11B1, RHCG, NFE2L1, SEMA6C, NOXO1,
KIF17, SLC38A6, PICALM, PGRMC1, DOK7, APCDD1, CRTAM, NEUROD6, PSMD6, ITSN1, DIRC1, PSENEN, RPS6KC1, IGSF21, FAM78B, SORCS3, MRPS22, ADGRF3, FBXO22, OPN5, ATG4A, PACRG, RPS27A, SEC61A1, GREM1,
ARF1, IFITM3, MRPL17, SHE, ABL1, DKK3, ARK2N, KCNA2, LOC339807, MT1G, RNASE10, STAC, TTTY6, CNIH4, DHX8, C4orf36, FBXO7, MDH2, STAC2, MYBPC1, SNRPC, FNDC8, LOC285766, CCDC97, GRIP1,
CNTNAP5, YWHAG, CLDN14, NDUFA9, BST1, ETFA, CNTF, H4C4, FEZF2, ACOT7, TAF1L, LCE3B, MAS1L, UBE2N, LOC283914, ANGPT1, ATOX1, OR7E91P, LIPH, H2BC6, BAAT, FIZ1, NPHP1, DGKA, PRM2,
HEMK2, APEH, NUP205, CPLX4, HSPA8, SVBP, DOCK8-AS1, BCL11A, AHCYL1, SLC7A13, SPMIP8, WDFY3, COX6B1, RTBDN, MRPL27, HIGD1A, KRTAP2-2, CXCL10, NPM2, FOSL2, KRT4, PAQR8, CNTN6, HYDIN, CA13,
TMED1, CACNB1, YWHAQ, NHERF1, IGSF9B, EIF4G2, RNASE7, DEFB129, SYPL1, KDELR1, KRTAP9-2, SLC22A3, SLC9A7, LRFN5, RFPL1, ABCC9, FAM50B, IFNGR2, CALHM4, SLC44A2, TPSAB1, FBXO41, IRF2, ITGB1BP1, SIGLEC5,
EBF2, SYT9, SPOPL, HAVCR2, APOL6, KRTAP13-1, LSM8, SH3GL2, CNIH3, RER1, DOLPP1, MARK1, LHX6, TIAL1, GLUL, U2AF1, ZNF574, ATXN10, PPM1F, NDUFB8, EGFLAM, RNF181, KCMF1, RBM3, DEFB103B,
UBE2W, RAB8B, CGB7, LRRC7, RFPL1S, KCND2, UBE2S, LOC284240, CDH13, TUG1, ZNF70, ADAMTS16, RASL12, SPTB, PRELID1, EDF1, OMG, XKR5, ACY1, LOC221946, LOC285423, LOC158435, MORF4L1, NDUFA13, CLN8,
CAPS2, XPNPEP1, TRPV4, AQP9, LOC253805, ATP5F1E, NDUFS4, GRINA, NMT1, SCARNA15, EXTL1, TMEM273, EIF3A, LOC153684, PLD1, CLU, ARRDC4, DEFB108B, GRK3, ELMO3, CEBPG, MAPK10, FAM131C, TIMM50, CNTNAP3,
KRI1, TNK2, SLC27A5, MAFK, EIF4EBP1, GPD1, GPRC5D, BCAN, TXNDC17, IRX1, XAF1, VCY, OXNAD1, CFAP184, CNPY3, EPHA10, UBTD2, FRMD4A, STIMATE, SEMA6D, SPCS2, GPR161, NUP85, TIMM10, DPY19L2P3

Decreased expression (300):
NRSN1, LOC401913, TNFRSF13C, LRRC39, ASB14, CCDC33, OR5F1, STOML3, USP26, LOC153811, MICB, MOGAT2, FILIP1, OTOP1, LRP2BP, MDH1B, TTTY7, SAXO5, AMD1, SLC35E2A, LOC285692, MUC12, MAP2K6, SNRPA1, MADD,
PLCXD2, S100G, SPAG17, AAA1, LOC284561, ELAVL2, CC2D2B, GNG4, GPR31, C11orf21, KRTAP6-3, CST11, LOC150935, OTUB2, CIMIP5, GNAO1, LOC146513, KLK2, GDAP1, TACC2, C20orf181, LOC93432, CCDC70, LINC01549, MMP16,
FMR1NB, MYBPHL, MIR1-1HG, TBC1D22B, NBR1, FLNC, COLEC11, CTAG1A, LOC145845, ZNF44, CCL17, RNF183, LOC253573, LOC400622, LOC285484, TEKT1, WFDC9, LINC02716, PAPLN, ERC1, DKKL1, C8orf74, LOC441204, MUC8, ALPK3,
NKAIN2, FCRL4, TUBGCP5, LOC339874, A2ML1, CRIP3, H3-4, ZNF365, NEK5, INCENP, PGLYRP3, COL28A1, ATP5PB, PRMT8, OR2T11, SPMIP6, ANKRD24, LOC553137, FAHD2A, ADAMTS6, DPPA5, PLEKHA8, SCN10A, PRTG, ASB17,
FAM30A, OSBPL6, HMX3, ANK3, NDUFA3, NRIP2, ADAMTSL1, BEST3, NPY2R, ANKS1B, PLXNA3, PDE10A, H1-6, CPA2, CLXN, PAX5, UBE2U, SEC14L2, PRB1, WDR17, RASSF6, SPEF2, BHMT2, DCHS2, TECTB,
RUNDC3B, WDR90, KIRREL1, TRIM55, RTKN, GNG7, LOC283887, CMTM7, ECE1, SUV39H1, TPPP2, OR11H6, H4C7, DEFB127, HTR5A, SLC18A1, RAB27B, PMP2, DUSP21, IDUA, SYTL2, LRRTM4, KCNJ3, LRRC4, DYNLT5,
TMEM119, LAMA3, LOC221814, CCDC9, ZNF33B, TYMS, WIPF1, KLK7, ADAMTS18, NEK11, ZNF486, GPR101, HAGHL, GPLD1, EPHA3, LAMA2, CBLL2, OCLN, LAIR2, PAPPA2, CATSPER1, VIRMA, GSTA3, PSAT1, RORC,
SPRR1B, DCLRE1B, FBXW12, KLK3, SLC7A8, CELSR2, CER1, PLCH2, HES2, TRPC6, CYP4A11, VANGL2, LCE2A, SUSD5, DCLK1, ZNF493, TENT5C, SPATA3, SAMD10, HCP5, KRTAP21-2, DDX18, VWA1, DEFB124, ARHGEF12,
AMBN, TMEM63B, APOBEC1, LCN6, TMEM182, MLLT6, HDAC9, CHPF, AQP5, RIT2, HSD17B14, C22orf23, OR1E1, CSRP3, VAMP2, GSG1, OR52I2, WNT10A, KLC3, PRSS33, PPP1R1C, KCNMB3, SORBS1, SLCO1B3, LRRC32,
MAP2, CDH12, OR7E38P, ZNF341, MYOD1, NEUROD1, TOB1, ZNF157, NRN1L, ELK4, ZNF215, NFASC, FAAP24, FRMPD1, ATE1, OR1S2, STARD13, FCRL5, CA11, PDE2A, ANKRD11, CATSPER2, CDH9, CTDSPL, B3GNT5,
CLSTN1, GABRA6, BDNF, MYT1L, LOC401037, GPHA2, ITGB6, MYBBP1A, ABCA12, MIA2, PAK5, CST5, VSX1, TMPRSS11A, MCM7, KIF27, GNL1, ZMYND10, SEC14L4, KRTAP10-1, MYH3, GRAMD1C, ABCC11, TUBB6, MDM4,
ST3GAL6, KIF23, VPS36, BRWD1, SNRPD2, PC, CYP2B6, HTR1D, FYRD1, RELL1, JPH2, RPAP1, KCNB2, PCID2, SERPINA4, ARID4A, ZNF154, DNAH9, ITGA11, SLC12A1, RNF180, CDH23, IL13RA2, GLI1, EPHA7

Gene set: Ebolavirus(ZEBOV)_3day_PBMCs_rNAPc2treated_21987740_GSE24943
Study: GSE24943
Link: http://www.ncbi.nlm.nih.gov/geo/query/acc.cgi?acc=GSE24943
